RBM38
Homo sapiens, CM4AI KOLF21J CRISPRi Gene Perturbation Atlas, Harmonizome

Up-regulated genes (252):
KLF4, LCN10, UBE2U, MYH8, TMEM47, RIMS1, TMEM147, GPR85, ZBBX, KCNE1, GBX2, RHOH, XKR9, TCF21, DCAF8L2, PPP2R3C, ZP2, GPR12, OLFML1, TKTL1, EFCAB12, CPED1, NUTM2E, ARL13A, EIF4E1B,
SEPTIN12, VBP1, SERPINC1, AGR2, PKD2L1, CXCL14, DIAPH2, RPA4, CIITA, TBC1D3L, SLC25A45, WFDC2, CSTB, TSSK6, PABPC3, IRX5, CD8A, SPATA31G1, ZC3H12D, GPR35, ARHGAP40, CEACAM21, PMP2, RTP1, ETF1,
LOC124906010, RTL5, DIP2C, EFCC1, NIM1K, IL17RA, GP1BB, C15orf62, SCNN1G, BARHL1, ZBTB42, SMPX, TMPRSS2, ADRB1, NLRP5, KIF12, FGFR1, PPP2R5E, RCL1, APOL1, CD99, OAZ3, LCN15, OC90, ANO10,
NPIPB9, GOLGA8T, ZAR1L, C10orf90, POLD1, PRSS55, APOBEC3H, NPC2, TNPO1, LILRB3, SOST, BZW1, CXCR6, CALML5, GABRA4, HLA-DOB, ITGA8, TSNAXIP1, GPR62, KLF9, CSTF3, PEX1, PCDHA8, SLC25A20, ODAD1,
CAPN10, ARHGEF25, CHCT1, TBC1D21, GSTT2, TMEFF2, CRHBP, LOC124900192, C20orf204, IGSF22, CHRNA1, WDR93, PDCD1, ICMT, RAG2, ARSA, ST6GALNAC2, MLLT6, PLA2G4B, ZNF396, MYL5, B4GALT4, PDLIM1, ZC3H11C, FGFRL1,
ZNF135, CYP20A1, CARD9, MORN3, LECT2, ACTR3C, GLIPR1L2, CPSF4L, PCDHGA11, ANGPTL7, ADAMTS17, TMEM132D, C16orf54, C5AR2, TTC16, CHI3L1, SMIM35, TSPAN32, CLDN34, LOC124905976, SMKR1, TMEM52B, CLDN1, ST18, LDLRAD2,
PSMA1, PLTP, VXN, INAFM2, TRPC6, SIRT7, PARP15, KCNA5, GOLGA8K, DYNAP, OR2H2, GREP1, CHRNA10, ZPBP, SPESP1, HADHA, HAS1, NPM2, GRAPL, AGXT2, ATOH1, TMPRSS4, MAP3K7CL, PAPOLB, SMPD1,
SHROOM1, FGFBP1, NKD2, TP53INP2, AMD1, UBE4B, SH3D19, SFMBT2, LOC124904542, AJM1, SLC6A18, UCK2, SERPINB8, TMEM86B, PRR20G, LOC124901449, AHNAK2, MRPL53, HIPK2, ZNF671, FBXO27, CYP46A1, RBPJL, MRPS15, RGPD1,
PCDHB9, HES2, ANKRD7, ACRBP, ZNF99, GPR20, MOB1B, MCHR1, HEPHL1, CCDC9B, S100A1, ALDH1A2, ZNF835, TRA2A, OIT3, ZNF181, BTG4, TCAF2, ENO3, PRR4, ABTB1, GABRA1, CHFR, PSORS1C2, DAGLA,
DCP2, ENTREP1, IZUMO4, FAM13C, SHISA3, MAB21L1, COL8A2, HS6ST3, PXT1, XKR3, KIAA0586, TMPRSS6, TMPO, GPR83, LAMB4, GARIN2, KCNT1, FLYWCH2, HNRNPH2, HMOX2, LPA, NKAPL, GRAMD2A, BRICD5, TOPAZ1,
POTEF, ZC3H4
